CTBP1
Homo sapiens, CM4AI KOLF21J CRISPRi Gene Perturbation Atlas, Harmonizome

Up-regulated genes (214):
WFDC6, SGK2, ZNF552, ACAP3, GOLGA6A, TPM1, UMODL1, CTAGE15, ARHGAP31, VNN2, ATP13A5, GRIN2C, GPS2, ELMO3, PRMT8, SERPINB2, MTMR7, CNTF, RINT1, GPRC5D, COA4, CDKL3, PCNX2, DUSP22, TMEM217,
ARHGAP11B, TMEM88, MYH3, BHMT2, GUCY1A1, HAO2, C2orf80, WNT2, FGF9, CD1C, L3MBTL4, SAMD5, DNAAF1, ZNF730, ATOH7, ZNF503, GASK1B, TRPM5, B3GNT8, PHOX2A, SULT6B1, FYB1, PPP1R3A, RSPH14, ANXA8,
RDH8, DYNAP, AICDA, FZD1, LYNX1, GATA4, RRAD, CRHBP, ETV2, RTL9, RAB36, SLPI, SAMD9, LGALS14, SLC22A25, MORC1, SOX18, ARSH, GOLGA8K, SP7, NIPA1, CRYAA, CD34, TRPV3, ASGR2,
VSIG10L, FBXO39, LRRC74A, ACTL10, FAM221B, PAX5, PTH, OPRL1, TEX52, LITAFD, IZUMO4, CDCP2, MAFA, SRARP, CD96, BCL2A1, UBQLNL, KIAA1755, ICAM4, PRR18, ETV3L, AMN, CHPF2, TREH, CBY2,
PGR, GOLGA6B, CHI3L2, NPFFR1, PRR15L, FGF6, MORN5, FOLH1, NUDT7, ARL14EPL, MOS, LRRD1, ZC3H11D, CXorf65, CLCNKB, CXorf58, ABCA10, PLET1, TSPAN13, USP47, TTF2, C1QTNF9B, TKTL1, CTIF, IGFL3,
ACER1, EXD3, B3GAT1, FBN2, NHLRC4, SPINT3, MAP3K7CL, IFITM10, PIK3C2G, CRH, TWF1, ALPK2, GGN, ANGPTL5, DSG1, IL5, CHD3, PCDHB1, SPRR1B, TAOK2, POLB, SLC30A2, ASIC3, PGA3, MYH15,
MYMK, EPOP, PADI1, NMUR2, FOXE3, ABCC9, FCER2, ENTPD3, MGAM, SLC66A2, FAM240A, FNDC8, LAIR1, TENT5C, DMKN, SPINK13, CTXND1, CLEC14A, RGS20, ABCB11, SP100, OLR1, NOX1, LTF, SEC61A2,
DCST2, PCED1B, RASSF10, IL22RA2, TREM1, GATA1, ELAVL4, NEK5, CLEC17A, SRMS, HORMAD1, SLC4A1, LALBA, LAMB4, TMEM52B, MZB1, GCSAM, KIF7, MSX1, RHOXF2, TMEM236, WEE2, MMP25, HES3, CLEC1A,
DEFB134, KCNF1, NLRP3, WHR1, IGF2, PATE2, TBX18, AK5, COX4I2, GPR22, OR2T8, NRAP, SYDE2, SMIM35
